Organism: Homo sapiens
Source: Enrichr library LINCS L1000 Chem Pert Consensus Sigs
Set type: genes differentially expressed after treatment with a drug or compound
Resource: https://maayanlab.cloud/sigcom-lincs/#/Download

Up-regulated or higher (245):
ABLIM1, ADA2, AHNAK2, AIF1, AIMP1, ALDH2, ALDH5A1, ANOS1, ANXA1, APLP2, ARHGDIB, ARL4A, ASCL1, ASPM, ATP6V0E2, BEX3, BHLHE41, BMP4, BMP7, C1QA, C2, C2CD5, CA4, CANX, CCN2,
CCP110, CCR1, CCR2, CCR5, CD14, CD163, CD2, CD36, CD3D, CD3E, CD4, CD93, CD99, CDCA4, CENPE, CENPF, CETN2, CFD, CHI3L1, CLDN3, CLDN7, CLEC4A, CLEC7A, CLU, COL3A1,
COX7B, COXFA4L2, CPVL, CSF2RB, CSTA, CTSB, CTSC, CTSH, CTSS, CXADR, CXCL10, CXCL9, CYBB, DACH1, DDT, DDX3Y, DEFB4A, DHDDS, DHFR, DIO2, DOCK9, DPYSL2, DPYSL3, DSP, ECT2,
EFEMP1, EIF1AY, EPB41L4B, EPCAM, EPHB2, EPHX1, ERAP2, ERBB4, ESRP1, EXPH5, F13A1, F2R, F5, FCER1G, FCGBP, FCN1, FGL2, FIS1, FYB1, GGCT, GIMAP4, GIMAP5, GIMAP6, GINS1, GJA1,
GMFG, GNG10, GPRC5B, GSPT2, HCLS1, HDHD5, HELLS, HHEX, HLA-DQA1, HMGCS1, HOPX, IARS2, IFT22, IKBKE, IL32, IQCK, ITGAM, ITGB2, JAG1, JCHAIN, KCNJ2, KCTD12, KDM5D, KIF11, KLHL27,
KLK2, KRT1, LAMP3, LBH, LCK, LEF1, LMO3, LMO4, LRIG1, LRRN3, LSM5, LTB, LTBP2, LXN, LY6D, LY96, MAD2L1, MB, MEAF6, MGP, MID1, MMP12, MNDA, MPHOSPH8, MS4A6A,
MYBL1, MYBPC1, MYCL, NAV2, NCF2, NDFIP1, NDRG3, NDUFAB1, NDUFB1, NEBL, NEK2, NELL2, NETO2, NFATC3, NFE2L3, NIPSNAP2, NUPR1, OGFRL1, OTULINL, PALMD, PBX1, PCP4, PDAP1, PDIA3, PFDN4,
PGD, PILRA, PKIA, PLAAT3, PLEKHA5, PODXL, PPL, PRKAR2B, PSAP, PTGER4, PYCARD, R3HDM2, RAB11FIP1, RAD23B, RBM3, RBP1, RGCC, RIN2, RIOX2, RMI1, RNASE1, RNASE6, RPS4Y1, RRM2, RRS1,
S100A10, SAMHD1, SCD, SCD5, SDCBP, SELL, SERINC5, SERPINB9, SHTN1, SLC25A37, SLC25A6, SLC7A7, SMCO4, SNCAIP, SPAG16, SPINK5, SRGN, STC2, SUCLG2, SYNE2, TACSTD2, TAL1, TCTA, TG, TKT,
TLR4, TLR5, TMEM106B, TMEM14B, TMEM176B, TNFSF10, TNS3, TOMM20, TOP2A, TRAPPC3, TREM1, TRIM22, TSHR, TSPYL5, TYROBP, UBXN2B, USP9Y, ZCCHC2, ZNF185, ZNF217

Down-regulated or lower (248):
ABCB1, ABCC4, ABCC5, ABHD6, ACAA1, ADAMTS1, ADGRG6, AKR1B1, AKR1B10, AKR1C1, AKR1C2, AKR1C3, ALB, ALDOB, ANKRD10, ANPEP, AOC1, APEH, APOD, ARNT2, ASPH, ATF3, ATP2A3, BCHE, BLNK,
BMP2, BRD2, BTG1, C1QTNF3, CA2, CAP1, CARD10, CASP2, CCK, CCL20, CD19, CD200, CD40, CD74, CD79A, CDC20, CDH19, CDKN1C, CEMIP, CEMIP2, CHGB, CHPF, CLDN10, COL6A2, CRYM,
CTH, CTSE, CXCL1, CXCL3, CXCL5, CXCL6, CXCL8, CYBRD1, CYTL1, DGKD, DHRS2, DHRS7, DLX2, DNAJC12, DNAJC6, DNM1L, DUSP2, DUSP4, ECM1, EFNA1, EGR1, EGR3, EHD1, EIF5B, EMX2,
ENPEP, FAM117A, FBXL12, FLRT3, FOXD1, G0S2, GALNT14, GAS1, GEM, GLG1, GNA11, GNG11, GOT1, GPNMB, GREM1, GRWD1, GSTM3, HEY1, HGD, HLA-DPB1, HLA-DRB1, HMG20B, HNRNPL, HOXB2, HOXB6,
HS2ST1, HSD17B2, HTRA2, IER3, IFRD2, IGFBP3, IGLL1, IGSF3, INA, INHBA, INTS6, IPO13, ISG20, ITPRID2, JAK1, JMJD6, KCNE4, KCNK3, KIF13B, KIF2A, KLF10, KLHL21, KRT19, KYNU, LAMB1,
LGALS3BP, LIMA1, LTBP3, LTF, MAGEA3, MAGEA6, MBNL2, MFAP3L, MFSD12, MGAM, MGLL, MIA, MMP1, MMP7, MN1, MSX1, MT1M, NCAM1, NDRG1, NECTIN3, NLGN4X, NPTX2, NPY1R, NQO1, NT5E,
NTS, NUDT9, NXF1, OSBPL10, P3H1, PAK1, PCK1, PCSK1, PCSK1N, PDZK1, PFKFB3, PFKP, PLCG2, PLIN2, PLLP, POPDC3, PPP2R5E, PRG2, PROCR, PRSS21, PRTN3, PSCA, PSD3, PTPRG, QPRT,
RAMP1, RBP4, RCAN1, RCN1, RGL1, RGS16, ROBO1, S100P, SALL1, SCG2, SCG5, SCGB1D2, SCGB2A1, SCGB2A2, SCUBE2, SDC2, SELENOP, SELENOW, SEMA3B, SERPINA5, SERPINB2, SERPINE2, SEZ6L2, SFRP1, SH3GL2,
SHISAL1, SLC1A1, SLC1A4, SLC3A1, SLC43A1, SLC43A3, SLC75A1, SLPI, SMC1A, SMTN, SNAI2, SNAP25, SON, SPINK1, SPON1, SPRED2, ST6GAL1, STK26, STK32B, SULT1C2, SUPV3L1, TAC1, TCN1, TENT5A, TEX10,
TFF1, TFPI, TGFA, TGFBR3, TIMM17B, TIMP3, TIPARP, TM4SF4, TNC, TNFAIP3, TNFAIP6, TNFRSF1A, TPBG, TPST1, TSPAN13, TSPAN8, UAP1, UGT2B28, VCAM1, VNN1, VPREB3, WIPI1, WNT5A

Gene list: PF-3644022
